benperidol-2836
Homo sapiens, Harmonizome dataset CMAP Signatures of Differentially Expressed Genes for Small Molecules

Set type: small molecule perturbation
Association: gene-small molecule associations by differential expression of gene following small molecule perturbation
Measurement: gene expression by microarray

Increased expression (97):
- GPR22 (G protein-coupled receptor 22)
- KMT2A (lysine methyltransferase 2A)
- TRAK1 (trafficking kinesin protein 1)
- CCR5 (C-C motif chemokine receptor 5)
- NPC1 (NPC intracellular cholesterol transporter 1)
- LSP1 (lymphocyte specific protein 1)
- MYL6 (myosin light chain 6)
- ELOVL5 (ELOVL fatty acid elongase 5)
- SKAP1 (src kinase associated phosphoprotein 1)
- F13A1 (coagulation factor XIII A chain)
- ADCY7 (adenylate cyclase 7)
- NRL (neural retina leucine zipper)
- NPHP1 (nephrocystin 1)
- IDS (iduronate 2-sulfatase)
- NXPH4 (neurexophilin 4)
- PSMB2 (proteasome 20S subunit beta 2)
- NCALD (neurocalcin delta)
- CCDC9 (coiled-coil domain containing 9)
- MAOB (monoamine oxidase B)
- NSD3 (nuclear receptor binding SET domain protein 3)
- NFKBIB (NFKB inhibitor beta)
- SRCAP (Snf2 related CREBBP activator protein)
- ZNF862 (zinc finger protein 862)
- ZNF652 (zinc finger protein 652)
- PIM1 (Pim-1 proto-oncogene, serine/threonine kinase)
- CA12 (carbonic anhydrase 12)
- OGFR (opioid growth factor receptor)
- TM4SF1 (transmembrane 4 L six family member 1)
- ATM (ATM serine/threonine kinase)
- POU4F2 (POU class 4 homeobox 2)
- DOK4 (docking protein 4)
- TSPAN9 (tetraspanin 9)
- SLC1A4 (solute carrier family 1 member 4)
- SNHG14 (small nucleolar RNA host gene 14)
- PRR14L (proline rich 14 like)
- NDUFA2 (NADH:ubiquinone oxidoreductase subunit A2)
- LINC03124 (long independently transcribed non-coding RNA 3124)
- MRTFA (myocardin related transcription factor A)
- OGA (O-GlcNAcase)
- AFDN (afadin, adherens junction formation factor)
- LIF (LIF interleukin 6 family cytokine)
- CPLANE2 (ciliogenesis and planar polarity effector complex subunit 2)
- RASA3 (RAS p21 protein activator 3)
- EIF4EBP2 (eukaryotic translation initiation factor 4E binding protein 2)
- IRAK3 (interleukin 1 receptor associated kinase 3)
- VEGFA (vascular endothelial growth factor A)
- BLZF1 (basic leucine zipper nuclear factor 1)
- RSU1 (Ras suppressor protein 1)
- GSK3A (glycogen synthase kinase 3 alpha)
- BIRC7 (baculoviral IAP repeat containing 7)
- NTRK2 (neurotrophic receptor tyrosine kinase 2)
- MBTD1 (mbt domain containing 1)
- HFE (homeostatic iron regulator)
- CYRIB (CYFIP related Rac1 interactor B)
- NEAT1 (nuclear paraspeckle assembly transcript 1)
- WIPF1 (WAS/WASL interacting protein family member 1)
- LPIN1 (lipin 1)
- USP34 (ubiquitin specific peptidase 34)
- CRTC1 (CREB regulated transcription coactivator 1)
- HTR4 (5-hydroxytryptamine receptor 4)
- LSM14B (LSM family member 14B)
- AEBP1 (AE binding protein 1)
- CD200 (CD200 molecule)
- RRAGD (Ras related GTP binding D)
- NAIP (NLR family apoptosis inhibitory protein)
- HPX (hemopexin)
- SIPA1L3 (signal induced proliferation associated 1 like 3)
- ABCC8 (ATP binding cassette subfamily C member 8)
- RNFT1 (ring finger protein, transmembrane 1)
- MINK1 (misshapen like kinase 1)
- NOX4 (NADPH oxidase 4)
- EML2 (EMAP like 2)
- PGR (progesterone receptor)
- FOXN3 (forkhead box N3)
- DZIP1 (DAZ interacting zinc finger protein 1)
- CFLAR (CASP8 and FADD like apoptosis regulator)
- PCBP3 (poly(rC) binding protein 3)
- HPGD (15-hydroxyprostaglandin dehydrogenase)
- RALGPS2 (Ral GEF with PH domain and SH3 binding motif 2)
- ELK1 (ETS transcription factor ELK1)
- LHB (luteinizing hormone subunit beta)
- KRT6B (keratin 6B)
- FFAR2 (free fatty acid receptor 2)
- NRF1 (nuclear respiratory factor 1)
- EPX (eosinophil peroxidase)
- GABBR2 (gamma-aminobutyric acid type B receptor subunit 2)
- MOB1A (MOB kinase activator 1A)
- APOBEC3C (apolipoprotein B mRNA editing enzyme catalytic subunit 3C)
- PI4K2A (phosphatidylinositol 4-kinase type 2 alpha)
- MYL4 (myosin light chain 4)
- TOR4A (torsin family 4 member A)
- DEFA5 (defensin alpha 5)
- MITF (melanocyte inducing transcription factor)
- SIGLEC7 (sialic acid binding Ig like lectin 7)
- VAMP1 (vesicle associated membrane protein 1)
- NFKBIL1 (NFKB inhibitor like 1)
- VPS50 (VPS50 subunit of EARP/GARPII complex)

Decreased expression (98):
- SKIC2 (SKI2 subunit of superkiller complex)
- LY6G5C (lymphocyte antigen 6 family member G5C)
- ZNF219 (zinc finger protein 219)
- PHEX (phosphate regulating endopeptidase X-linked)
- SMPDL3B (sphingomyelin phosphodiesterase acid like 3B)
- PARP12 (poly(ADP-ribose) polymerase family member 12)
- TNFSF13 (TNF superfamily member 13)
- ATP11B (ATPase phospholipid transporting 11B (putative))
- ZDHHC14 (zDHHC palmitoyltransferase 14)
- XRCC3 (X-ray repair cross complementing 3)
- KRT13 (keratin 13)
- CCS (copper chaperone for superoxide dismutase)
- CPTP (ceramide-1-phosphate transfer protein)
- PDGFRL (platelet derived growth factor receptor like)
- JMJD4 (jumonji domain containing 4)
- C1orf159 (chromosome 1 open reading frame 159)
- ARMC6 (armadillo repeat containing 6)
- GPALPP1 (GPALPP motifs containing 1)
- DYRK3 (dual specificity tyrosine phosphorylation regulated kinase 3)
- VPS39 (VPS39 subunit of HOPS complex)
- BEX4 (brain expressed X-linked 4)
- CTC1 (CST telomere replication complex component 1)
- SIX1 (SIX homeobox 1)
- TUBA3D (tubulin alpha 3d)
- KIAA0894
- VPS37C (VPS37C subunit of ESCRT-I)
- SLC38A10 (solute carrier family 38 member 10)
- KCNN4 (potassium calcium-activated channel subfamily N member 4)
- KIF18A (kinesin family member 18A)
- TTC23 (tetratricopeptide repeat domain 23)
- FAM114A2 (family with sequence similarity 114 member A2)
- PLA2G15 (phospholipase A2 group XV)
- TMSB15A (thymosin beta 15A)
- YIPF3 (Yip1 domain family member 3)
- NDST2 (N-deacetylase and N-sulfotransferase 2)
- LZTS3 (leucine zipper tumor suppressor family member 3)
- LHX6 (LIM homeobox 6)
- POLH (DNA polymerase eta)
- MAPKBP1 (mitogen-activated protein kinase binding protein 1)
- ZNF623 (zinc finger protein 623)
- FBXL2 (F-box and leucine rich repeat protein 2)
- FSCN1 (fascin actin-bundling protein 1)
- LGALS3BP (galectin 3 binding protein)
- APEX2 (apurinic/apyrimidinic endodeoxyribonuclease 2)
- IL4R (interleukin 4 receptor)
- PHKG2 (phosphorylase kinase catalytic subunit gamma 2)
- TAF4B (TATA-box binding protein associated factor 4b)
- TUBG2 (tubulin gamma 2)
- C5 (complement C5)
- F2R (coagulation factor II thrombin receptor)
- METTL2B (methyltransferase 2B, tRNA N3-cytidine)
- DSCAM (DS cell adhesion molecule)
- LOC390998
- THRAP3 (thyroid hormone receptor associated protein 3)
- CNKSR1 (connector enhancer of kinase suppressor of Ras 1)
- FPGS (folylpolyglutamate synthase)
- JUNB (JunB proto-oncogene, AP-1 transcription factor subunit)
- DGCR11 (DiGeorge syndrome critical region gene 11)
- TIMM17B (translocase of inner mitochondrial membrane 17B)
- DVL1 (dishevelled segment polarity protein 1)
- BAK1 (BCL2 antagonist/killer 1)
- ATG16L1 (autophagy related 16 like 1)
- P3H4 (prolyl 3-hydroxylase family member 4 (inactive))
- MED15 (mediator complex subunit 15)
- NFE2L3 (NFE2 like bZIP transcription factor 3)
- PODXL2 (podocalyxin like 2)
- WLS (Wnt ligand secretion mediator)
- EFNA3 (ephrin A3)
- ARHGDIB (Rho GDP dissociation inhibitor beta)
- NFS1 (NFS1 cysteine desulfurase)
- C14orf132 (chromosome 14 open reading frame 132)
- OPA3 (outer mitochondrial membrane lipid metabolism regulator OPA3)
- PRPH (peripherin)
- CLN6 (CLN6 transmembrane ER protein)
- TRAPPC14 (trafficking protein particle complex subunit 14)
- ZFP69B (ZFP69 zinc finger protein B)
- MICALL2 (MICAL like 2)
- CA5BP1 (carbonic anhydrase 5B pseudogene 1)
- KIF16B (kinesin family member 16B)
- MTERF1 (mitochondrial transcription termination factor 1)
- EZH2 (enhancer of zeste 2 polycomb repressive complex 2 subunit)
- ARL15 (ARF like GTPase 15)
- SYCP2 (synaptonemal complex protein 2)
- KLF3 (KLF transcription factor 3)
- INPP5E (inositol polyphosphate-5-phosphatase E)
- SETD1A (SET domain containing 1A, histone lysine methyltransferase)
- ZNF34 (zinc finger protein 34)
- SLC68A1 (solute carrier family 68 member 1)
- DGAT1 (diacylglycerol O-acyltransferase 1)
- NABP2 (nucleic acid binding protein 2)
- PECR (peroxisomal trans-2-enoyl-CoA reductase)
- MYH9 (myosin heavy chain 9)
- PRR7 (proline rich 7, synaptic)
- LIN37 (lin-37 DREAM MuvB core complex component)
- TRAIP (TRAF interacting protein)
- ZNF329 (zinc finger protein 329)
- CLDN15 (claudin 15)
- ARHGDIG (Rho GDP dissociation inhibitor gamma)
